Organism: Homo sapiens
Source: Harmonizome dataset CM4AI KOLF21J CRISPRi Gene Perturbation Atlas
Set type: gene perturbation
Association: gene-gene perturbation associations by differential expression of gene A following perturbation of gene B
Measurement: gene expression by RNA-seq

Increased expression (243):
OVGP1, PARP10, PRPH2, TMPRSS7, TMEM196, IL2RB, ANKS4B, FAM228A, TEKT2, GUCY2D, CD86, MUSK, MYOT, TOMM20L, COL19A1, LRRTM2, GPR12, RNF112, ROPN1B, IKZF3, NMUR1, THSD1, SLC44A4, CFAP65, OC90,
BGN, ALDOB, POPDC2, SLFN11, CLCF1, CX3CL1, FOXA2, HGD, SLC4A9, PLIN4, ABCA4, IZUMO3, LRRC8E, SCG2, FAM180A, OR11H4, EGFLAM, BOLA2, NDST2, DDN, DLX4, KCNE2, GNGT2, TECTB, RGPD3,
DLL4, GLRA3, LRRC63, C2orf80, SERF1B, KCNK15, NUGGC, LRG1, SSMEM1, GJA10, GRP, CX3CR1, CCDC116, SPMAP2L, SPATS1, ROPN1L, SPRR2F, FOXN4, RSPH4A, TMEM190, LY6H, TBX10, MROH5, ERVW-1, GOLGA6L7,
PHF24, CIMIP2B, SPMIP10, CIMAP1D, FLACC1, KASH5, DNAAF8, GUCY1A1, GMCL2, TTLL13, CSF3, PNPLA1, TAS1R1, ITK, IRF8, IRF5, DMP1, NKX2-5, ATP13A4, OR2A5, KLF11, FPR3, THPO, OR8D4, ICOSLG,
SAA1, UTS2, NR0B1, OVOL1, ARMS2, TPTE, MSX2, FAM178B, SLC22A25, P2RY6, OLFML2A, LRRC46, C2orf66, WFDC8, OAZ3, AKNAD1, MAB21L3, CYS1, TRIM50, FIBIN, C22orf42, CDHR5, DGCR6, DCLK2, GFI1B,
TMEM132D, IGFBP1, OR56A3, DYDC1, SERPINB11, C11orf91, HHATL, RGS4, NUPR1, ISLR, KCNN4, HSD11B1, GSC2, FAIM2, SERPINB3, GPRC6A, PLA2G5, BTG4, GALNTL5, PHOX2A, NOBOX, CA5A, OTOP1, TEKT5, AMIGO1,
MTUS1, RAB40AL, ZNF596, HTR1B, TP63, PRSS33, IP6K3, ITGAL, ENDOU, ABCA10, STMND1, XPO1, ASCL2, OR14A2, SLITRK1, OXER1, POTEC, LANCL3, PPP1R3G, GCM2, PARP15, TMEM86A, SYTL5, PTGDS, IER5L,
PMP2, C17orf107, BTBD16, DUSP26, GBA3, EYA3, IL12A, WFDC13, PRSS21, PITX1, DBH, CHTF8, PDE2A, FLOT1, ACOT2, CFAP126, ZNF606, PPP3R1, RING1, RND3, GCLC, KIF3B, POC1B-DUSP6, TMEM248, RDH11,
WDR7, CWC15, OGFOD3, NOP58, GPR39, RMI2, MIGA1, ANKDD1A, TK2, HECTD3, ACY1, LPP, FBXW10, TMEM236, DISP2, POP4, COG5, KDM3B, ILDR2, AKAP9, COX14, SNX17, NPTN, ORC3, ACAT1,
MUL1, IL34, USP28, CTR9, TRPC3, DOLPP1, DLGAP4, ALDH7A1, HESX1, ARNT2, SDCCAG8, MFSD6, MYH11, ENTR1, MRPS9, TMEM135, ELOF1, CEP70

Decreased expression (129):
CFAP210, DKKL1, CKLF, PABPC4L, SFRP4, CIDEB, MAGIX, CPB2, IL6ST-DT, VCX, NR4A2, FGF8, ELMOD2, GRM2, OGFOD1, ZNF396, TBC1D3L, RPA2, MMP24OS, POU2AF3, ZNF324B, RGPD1, SLC12A5, DMBX1, S1PR1,
MEOX2, ACTA1, ABCC3, TRPC6, GSTM2, PTAFR, CACNA1I, SLC16A6, TRIM38, SNAP25, ZNF703, JAK3, RUMY3, PTPMT1, SCML1, GET4, PIH1D2, ANKRD61, CRYBA4, SIGLEC15, INMT, DND1, CCDC178, CRHR1, SDR42E2,
LDLRAD2, FUT4, LRP2BP, EPC2, PWP1, CASC3, CD9, CA4, EMILIN2, B3GALT1, PNPLA5, EIF1, DPEP3, ZNF354A, BCOR, SMTN, POP7, ARFRP1, LLGL2, UBB, APOE, COPS6, SSNA1, CPLANE1, PROM2,
GRHL2, TGFB1, PAFAH2, RNFT2, H2AZ1, SLC5A12, LIN28B, PDK2, AVEN, MRPS11, COX6A1, UGP2, ZDHHC11, ITM2B, TULP1, SNX25, WNK1, TPK1, EIF6, REXO4, SPN, HNRNPF, CDK20, PLA2G2A, CRYL1,
NDUFA3, ADAM17, ZNF584, CGRRF1, ZNF181, NPM1, ZFHX3, COG4, SLTM, ME1, SIT1, DAG1, SIRT7, CCDC15, MORN2, USP51, PBX2, TMEM221, PLAT, RPA3, HPS1, ZNF221, SLC38A9, MED13, DPAGT1,
RPS7, MEIOC, SNAP29, PNKP

Set: CLK4
CDC-like kinase 4. The protein encoded by this gene belongs to the CDC2-like protein kinase (CLK) family. This protein kinase can interact with and phosphorylate the serine- and arginine-rich (SR) proteins, which are known to play an important role in the formation of spliceosomes, and thus may be involved in the regulation of alternative splicing. Studies in the Israeli sand rat Psammomys obesus suggested that the ubiquitin-like 5 (UBL5/BEACON), a highly conserved ubiquitin-like protein, may interact with and regulate the activity of this kinase. Multiple alternatively spliced transcript variants have been observed, but the full-length natures of which have not yet been determined. [provided by RefSeq, Jul 2008] (NCBI Entrez Gene Database, 57396)
